Gene set: CCRL2
Species: Homo sapiens
Database: Harmonizome dataset LINCS L1000 CMAP CRISPR Knockout Consensus Signatures
Description: chemokine (C-C motif) receptor-like 2. This gene encodes a chemokine receptor like protein, which is predicted to be a seven transmembrane protein and most closely related to CCR1. Chemokines and their receptors mediated signal transduction are critical for the recruitment of effector immune cells to the site of inflammation. This gene is expressed at high levels in primary neutrophils and primary monocytes, and is further upregulated on neutrophil activation and during monocyte to macrophage differentiation. The function of this gene is unknown. This gene is mapped to the region where the chemokine receptor gene cluster is located. [provided by RefSeq, Jul 2008] (NCBI Entrez Gene Database, 9034)
Link: https://ncbi.nlm.nih.gov/gene/9034
Set type: gene perturbation
Association: gene-gene associations by differential expression of gene A following perturbation of gene B
Measurement: gene expression by L1000 assay

Increased expression (249):
MAGEA3, SERPINA1, IFI27, FABP4, XPO7, HSPA1A, GNAS, EGR1, CD93, S100P, MAGEA12, LGALS3BP, TCN1, IL32, MT1X, TMEM176B, PFKFB3, ACKR3, CXCL12, RGCC, RGS5, ANO1, PI3, SLC39A14, MXRA5,
GCH1, ABLIM1, MAGEA1, NOLC1, CDKN1A, SPRR3, PTGER4, RALB, MTUS1, BHLHE41, S100A8, CCN2, PROM1, ADM, MT1F, TENT5A, ASAP1, TNS3, ATF3, MT2A, FGFR1, C3, BEX1, S100A7, HSPB8,
HBB, MAGEA4, SLC18A1, OPHN1, HSP90AA1, RBMS1, NEBL, EGR2, COL15A1, TOX, ID1, KBTBD11, PLCB4, TADA2A, MUC5B, CA2, CXCL10, IRS2, GRK5, SCD5, KRT13, APOLD1, PSMD4, NRCAM, EPB41L3,
MGP, SLC2A1, SOBP, INSR, GOLGA8A, HSPD1, MT1H, CXCL8, AIM2, TUBB2B, GOLGA8H, MT1G, CX3CL1, SERPINB4, KYNU, MT1E, KCNJ16, LY6D, SEC14L1, TXLNA, KRT18, ASXL2, MARCKS, ASS1, UCHL1,
F3, VWF, HSPA6, SERPINA5, PHLDA1, ITIH5, PAN2, HSP90AB1, HBEGF, PTHLH, MXI1, POU4F1, PTCH1, FABP5, PSCA, CARMIL1, ANOS1, KLF4, SYNPO, CFD, PLIN2, ENTPD1, HEY1, CLDN10, TPP1,
PODXL, CHGB, CSAD, SLC75A1, RNASET2, OXTR, MAOB, DENND3, TNFSF10, EGFL6, ACTA2, DMXL2, MVP, KLK10, GTF2H2B, HSPG2, LARP1, PKD1P1, ARL14, NFKBIA, BAG3, UCP2, S100A11, ATP9A, COL6A1,
PLVAP, AKR1B10, PTPRN2, EIF1AY, DYNLL1, PFKP, GBP2, RCAN1, MSX1, RRBP1, SAMD9, CHD7, CDH5, SPARC, PELI2, ACAA1, DEFB1, A2M, AKAP12, PDZD2, DHRS2, LMCD1, KLF2, FMO2, ABHD4,
GAB2, SIRPA, CEBPB, RBM34, CD96, ABCG2, KPNB1, FGF13, SLC24A3, FZD3, SLC25A37, IRF1, ARAP2, TAF1D, PLCG1, CD14, FNDC3B, MARCKSL1, WASF2, PSAP, TNS1, ZFAND5, GIMAP6, MNDA, OPTN,
FCGBP, MT1M, PBX1, TBC1D1, CXCL5, PRDX6, SLPI, FBXO11, SFRP1, TMEM176A, MAL, AQP1, ZYX, IKBKE, DDX21, HOMER1, ARFGEF1, MT1HL1, GALNT7, FLT1, PHIP, CHST15, DKK1, C5AR1, RASSF2,
NAP1L2, SLC16A1, ABAT, COL5A2, PRNP, SERPINA3, RUNX1T1, STOM, DNAJA3, TPK1, NPIPA1, NPIPB3, KLF6, NCOR2, CYP27B1, CCNA2, PAPSS2, FOXO1, RRS1, TRIM29, RET, SERPINB1, TMEFF1, P2RY13

Decreased expression (249):
CRYM, FST, NRGN, DEGS1, TMEM158, TMEM14B, EREG, RAPSN, NPY, CYP1B1, ACAT2, RAMP1, LSM2, PRKACB, SPTSSA, MAD2L1, PENK, PLEKHF2, TMEM38B, TXNDC9, TIMM22, HMGN4, SGMS1, SH3BGRL, MSMO1,
NPM3, CYP51A1, NTS, EIF1AX, TNC, AKR7A2, PPA2, BPHL, PSPH, RNPS1, TM7SF2, TCEAL9, MICU2, TRAPPC3, E2F2, PCP4, CAPZA2, HMGB2, FAM3C, PLK1, PID1, MIOS, THAP12, ACTL6A, CD84,
IDI1, P4HA1, SLC44A4, IDH2, CBX3, ENC1, LGALS1, MCUB, SEPTIN10, RPA3, TFAM, EFHC2, COMMD8, BAD, SMC1A, BTK, SLC1A1, CYBRD1, RNF167, NIPSNAP2, KRAS, LDOC1, EPHA4, TUBA1A, FBXO3,
AKR7A3, POLE2, GLO1, NEK2, ITGA2B, KLK5, OSBPL8, TMEM106B, FADS1, LBR, SDC2, KDELR2, CD52, GPR88, RBM3, DACH1, NINJ2, HTRA1, FDPS, NPC2, SIKE1, CCDC92, CRLF1, POLE3, AGR2,
IKZF1, NUSAP1, PPP1R3C, DMBT1, YME1L1, NSL1, ITGAE, H2AZ1, CCDC47, TSPAN12, TCL1A, ANO3, TRPM4, NVL, GLB1L2, PRKAR1A, LSM5, SQLE, DES, AKR1B1, ITGB3BP, CDCA4, BNIP3, DHCR7, DSC1,
ORC4, H2AC25, NAA15, S100A6, TMEM165, PPP3CB, CD82, TNNT1, INSIG1, IPO13, COMP, APOC1, DCXR, ZNF274, PF4, ATP2B1, PDP1, ZNF226, F2RL1, RSL24D1, SIRT3, RAD23B, HBZ, MIPEP, CENPU,
GNG10, PHTF2, MBL2, THAP7, ZFP36L1, SLC3A1, ASRGL1, NDUFA5, MAOA, FMO5, PDCD10, ATF1, SC5D, TOB1, COQ2, CAMP, NNAT, FOXJ1, RAD21, CACNA1A, FCGR2B, RNF5, PHYH, MPC2, CDK1,
RNF43, CLDN3, HADHA, TECR, CLDN4, HDAC2, ADK, SIVA1, SPINK2, SLC37A4, CAMK1, MAP7, COPS4, FSD1, ACSL4, LACTB2, NCKAP1, SELENOF, SRSF3, SREBF2, KYAT3, ERI2, NUP54, PRKCB, RMI1,
SRP9, CGA, TMSB15A, ARHGAP29, DLGAP5, RBX1, RBFOX1, GPSM2, SPON2, RNF6, CPB1, BCL7A, PTGS2, RLIG1, ZNF329, RTN3, MB, TARDBP, ARFGAP3, EMC9, PRKCZ, DSE, DCK, EIF3M, SLC25A17,
ADAM9, LCE2B, CHAC1, IRX5, KIF20A, SNRPG, BTBD2, DDN, KLHDC3, ACAN, SAR1B, UBA2, GJA1, VPREB3, GSDME, CEBPA, LDAF1, STK26, IFITM2, CLEC10A, CCNB2, PDLIM3, CST6, BET1
